Organism: Mus musculus
Source: KnockTF
Method: differential expression after knockdown or knockout of a transcription factor or cofactor; direction is not given

Most changed genes, in the source's order (500):
Casq1, Cxcl14, Cyp2d26, 2300002M23Rik, Astl, Tmem212, Wnt10a, Lamp5, Klk1b7-ps, Fam167b, Matn1, Chst1, Pou2af1, Or10ad1c, Ces1g, Sfrp2, Stk33, B3gat2, Gpr162, Negr1, Wfdc15a, Irf4, Hrg, Gm11544, Acsm5,
Slc35f3, Cldn5, Lypd8, Ferd3l, Gsx2, Pgam2, Dspp, Fcna, Pde6c, Ear1, Ifitm5, Omt2a, Lhfpl5, Cel, Slitrk5, Slamf9, Hoxb9, Agxt2, Tram1l1, Nkpd1, Prss3, Cd5l, Fxyd1, P2rx5, Kcns1,
Bpifa5, C1qb, 1700080N15Rik, 8430422H06Rik, Kcnmb4, Cyp46a1, Spon1, Acp5, Il20, Prg2, Nek11, Mbl2, Rasl2-9, Or13c7d, Tdrd9, Atp6v0d2, Myo16, Akr1c19, Duoxa2, Ralyl, Ctsk, Hepacam2, Kif26a, Lipc, Lancl3,
Hoxb1, Krtap31-1, Rspo1, Clec2g, Spata18, Mzb1, Prmt8, Crabp1, Reg1, Lyzl4, 4930465K10Rik, Fscn3, Rassf9, Nat3, Nefl, Slc25a31, Krtap4-16, Fap, 4933429K18Rik, Nccrp1, Klk1b3, Lce3f, Ly6d, Hephl1, Cldn7,
Cd248, Mup4, Tnfrsf17, Nrg1, Nt5c1b, Derl3, Bmpr1a, Lce1c, Ca11, Cxcl12, Glb1l3, Lypd4, Fscn1, Tnfrsf25, Fev, Galnt18, Gata3os, 5031426D15Rik, Gm12888, Colec10, Obox5, Necab1, Saa3, Tex26, Hoxc8,
Prss56, Asb11, Serpina6, Fkbp6, Zdhhc25, Crhbp, 4921536K21Rik, C1qtnf2, Serping1, Rax, Rian, Igfbp5, Fam3b, Gucy2e, Des, Apol6, Gk2, Obox3, Prl7d1, She, Plagl1, Crisp1, Tex11, Gm14634, Cd8b1,
Acr, Mtnr1a, Cyp8b1, Eras, 2410021H03Rik, 4930555B11Rik, Rhox5, P4ha2, Prss12, Neb, C1qa, 1700012A03Rik, Clip3, Nxpe4, Mroh9, Cldn8, D030018L15Rik, Ndn, Hes7, 1810065E05Rik, Ctnnd2, Dpep1, C2, Hsd3b2, Pcolce2,
Magea4, Rhov, 1700016P04Rik, Gm11545, Pthlh, Cdh5, S100a3, Sox1, Erich2, Akr1d1, Fpr2, Mroh4, Hormad2, Vmn1r41, Or13c7, Gpc4, Gm5082, Gabrq, Celf6, Glipr1l1, Pla2g2a, Rag1, Tmem207, Ramp2, Mael,
Dlx1, Il25, Lepr, Cst8, Epcam, F12, Dsg1b, Ifna9, Ddx43, Scn3a, 9130024F11Rik, B930059L03Rik, Avpr1b, 4933430N04Rik, Fcrla, Kcnd3, Ptprj, Slc4a5, Oas1f, Ctsr, Gpr25, Vnn3, Gja4, 4930506C21Rik, 9530036O11Rik,
Wfdc18, Chad, Plekhg1, Btnl10, Calcoco2, Zc3h11d, Cma1, Krt25, Msmb, Or11h4, Slc39a2, Smco1, Nxpe2, Nlrp4b, Plscr1l1, Tnc, Clec1b, Cfi, 0610039K10Rik, Aif1, Lrrn3, Hspa1b, Sorcs2, Ltf, 4933427E13Rik,
Il13ra1, Asb5, Cfap184, Nlrp4a, Gm5547, Tac2, Gpm6a, Airn, Pcdhb1, Ptcra, Uts2, Tex12, Kcnj10, Adamts19, Sdc1, Iqch, Ccl12, Mup5, Tex24, Cnga2, A230009B12Rik, H2-Q2, Il6, AU022793, Pramel1,
Mogat1, Klra1, Phf21b, 3632454L22Rik, Calm4, Dmgdh, Hoxc10, Ccdc150, Syt9, Strc, Gm4850, Cyp2g1, Cfh, Tpte, Ccr9, Cecr2, Slc25a2, Krtap14, Kazald1, Sh3rf2, 4930579F01Rik, Mex3d, Paqr9, Smim48, A830018L16Rik,
Adam7, Pcdhb12, Kcnq4, Akr1c18, Nr1h4, Ip6k3, Rasl10a, Spaca1, Cryab, Pcdhb20, Kcnk2, Rdh9, Grm1, Gcgr, Klhl13, Slc27a3, Myot, Pon1, Prdm14, Rnf208, Zcchc14, 4930503E14Rik, Dzip1l, Blnk, Stac2,
F2rl1, Cdo1, Mycbpap, Pls1, Igf2r, Gpr155, A730056A06Rik, Dmbt1, B3galnt1, Sh3tc1, Satl1, Keg1, Or5g26, Slc6a1, Exph5, Oosp1, Ppp1r3g, Tekt4, Gm20754, Rgma, Ror2, Npr3, Sbspon, Fgb, Smco2,
Gpr153, 4930455J16Rik, Robo2, Chl1, Gm7056, 3110009F21Rik, Fibin, C1qc, Sowahb, Pbp2, Oas1h, Mbd3l2, AA414768, Nrl, Naaladl1, Dio1, Tmem86b, Gm5485, Nlrp4e, Afm, Cdx4, Ugt2b35, Ttc16, Pabpc6, Mmp8,
Ccl3, Myh7b, Syce3, Hes3, Ubl4b, Itgam, Stac, Svopl, Kif14, Gm614, Rhag, Pxdc1, Eda2r, Cpa6, Izumo1, Twist2, Tox3, Hoxd3, Mag, Nat1, Mboat4, Adipoq, 4930511A02Rik, Scara3, Ccdc146,
P2ry6, Ptgs2, Bmp4, 4922502N22Rik, Mrc1, Mycs, Prdm1, Tectb, Tspan12, Tspan8, Tspan15, Glod5, Fbxo43, Sun5, Gm94, Klk12, Wee2, Cyp1a1, Lgals3, Lrrc3b, Vmn1r49, Slc2a5, Ninj2, Hsf2, BB557941,
Gpr176, Sectm1a, Arhgap8, Tsnaxip1, Epha8, 1600010M07Rik, Capn11, 4921524L21Rik, Gm7854, Liat1, 4930528D03Rik, Tmem132d, Gm6277, Lmod2, Sparc, Cited1, Cygb, Reg2, Onecut1, Scg2, Tnmd, Gsdmcl1, 6330407A03Rik, Syt5, 2310065F04Rik,
Sptbn4, 2310034O05Rik, Msx2, Cdkn1c, Qrfpr, Ccdc160, Fam89a, Dsg1a, Rab33a, Eaf2, 1700110I01Rik, Ahrr, Serpina1c, Cdc50b, Ankrd7, Cpe, Crct1, Ppargc1a, Drc1, 4930564C03Rik, 5430401F13Rik, Mamdc4, Wap, Cdh17, Nes,
Cdh9, Foxb1, 4930571K23Rik, Igfbp6, Idi2, Zfp711, Foxp2, Rasgrp3, Pcdhb9, Msgn1, Dmrta2, Jun, Actn2, Stac3, G530011O06Rik, Hmga2, Tmc2, C9, Pcsk1n, Esrrg, Cd3e, Rpl3l, Ngp, Ddx4, Tmem63c

Perturbed factor: Erg (DataSet_11_038)
